Organism: Homo sapiens
Source: Enrichr library LINCS L1000 Chem Pert Consensus Sigs
Set type: genes differentially expressed after treatment with a drug or compound
Resource: https://maayanlab.cloud/sigcom-lincs/#/Download

Up-regulated or higher (247):
ABCC3, ACSF2, ACSL3, ADAMTS5, ADD3, ADH1B, ADH5, ADIPOQ, AGRN, AHSP, AKR1C1, AKR1C2, AKR1C3, ALCAM, ALOX15B, ANPEP, ANXA2, AOC1, APMAP, APOLD1, AQP9, ARMC1, ARMCX1, ASPA, ATG14,
BASP1, BCAM, BCL2A1, BCL3, BRINP1, C3, CACNA1D, CAP2, CAPG, CCK, CCNB1IP1, CCND2, CD36, CD9, CDC20, CDC42EP3, CDH6, CDKN1B, CDKN3, CEACAM1, CELSR1, CETN2, CFB, CFD, CHGB,
CHMP4A, CHRDL1, CKS1B, CNIH1, COL4A3, CRIP2, CXCL12, CYBRD1, CYTL1, DDAH2, DEPTOR, DIPK1A, DNAJB4, DPP4, E2F2, EAPP, EFR3A, ELANE, EPHB2, ERBB4, F3, FABP4, FASN, FBN2, FERMT2,
FHL1, FLNA, FLRT3, FNBP1L, FOXF1, G0S2, G6PD, GABRA2, GHR, GJA1, GLA, GNA13, GNAS, GNG11, GOLT1B, GPC4, GPX4, GREM1, GSTP1, GYPC, HBD, HHEX, HLF, HMG20B, HMGB3,
HMGCS2, HMGXB4, HSD17B7, IARS2, ID3, ID4, IDI1, IFRD2, ITGA3, JAK1, JUP, KCNE4, KCNJ16, KCNJ8, KLF10, KLHDC2, KRT18, KRT7, LDOC1, LGALS1, LGALS3, LGSN, LIPG, LMO3, LRP12,
LTF, LY6E, MAMLD1, MAN1A1, MCUR1, MEIS2, MET, MN1, MPO, MRPL33, MSLN, MYOF, NCK1, NEBL, NECTIN3, NFIB, NME4, NOVA1, NPDC1, NPR1, NPTX1, NPY, NR3C1, NRGN, NSDHL,
NUP85, OAT, OGFRL1, OLFM1, OLFM4, PAGE4, PARP2, PCNA, PCP4, PCSK2, PDE1A, PDE4B, PDE8B, PDGFC, PDZK1, PEG10, PEX14, PFKFB3, PIP, PLIN1, PLIN2, PLSCR1, PLVAP, PLXND1, PNMA2,
PNN, POMP, PON2, PPL, PRG2, PROM1, PRPF4, PSMB3, PSMD4, PSPC1, PTP4A1, PXDC1, RARA, RBPMS, REG1A, REG3A, RGS1, RREB1, S100A6, SALL1, SCGB1D2, SERHL2, SERPINA1, SFRP1, SGCE,
SHB, SIRPA, SLC2A3, SLC38A1, SLC5A6, SLCO1B3, SNAP25, SNRPB, SOAT1, SPARC, SPOCK1, SPRY1, ST3GAL5, STUB1, STXBP2, SYNDIG1, TAC1, TBC1D16, TFEB, TFPI2, TGFB1, TGIF1, THBS1, TIMM9, TLR4,
TMEM47, TNC, TNFRSF10B, TNFRSF11B, TNNT1, TNS3, TPSAB1, TPSB2, TRPS1, TSC22D1, TSPAN3, TSPYL5, UBE2C, VIM, VTCN1, WSB1, YME1L1, ZBED2, ZBTB18, ZMYM2, ZNF430, ZNF91

Down-regulated or lower (248):
ABCG1 ADAM8 ADO AEBP1 AHNAK AKAP12 AKR1B10 ANK3 ANXA10 APOL1 APPBP2 AQP3 ARG2 BEX3 BEX4 BICD1 BIK BTN3A3 C1QA C1QB C1R C4BPA C4BPB CA12 CALML3
CASK CASP4 CCN2 CD14 CD163 CD1A CDC25B CDC42BPA CDK5R1 CEACAM5 CEACAM7 CEMIP2 CFH CHI3L2 CHST3 CLCA4 CLDN7 CLDND1 CLIP2 CLTB CNIH4 COL1A2 COL6A1 COLEC11 COLEC12
COPS7A COQ8A COXFA4L2 CP CREBL2 CSRP1 CSTA CTSK CTSZ CXCL8 CYB5R1 CYFIP2 CYP4B1 DEGS1 DLK1 DNAJC12 DOCK4 DSC3 DSG3 DUSP5 DUSP7 EFNA1 EIF1AY EMP2 ENAH
ENO2 EPHA3 F13A1 F2RL1 F5 FBP1 FBXO28 FCER1G FCGBP FMOD FRZB FXYD3 FZD10 GAP43 GBP2 GLUL GOLGA8A GPR87 GSAP GSTA1 GTPBP8 GUK1 HELLS HOXC6 HS3ST1
HSD11B2 HSD17B2 HSPA2 IFI27 IGFBP1 IL13RA2 IL32 INPP5F ITGB2 KLF4 KLHDC8A KRT13 KRT23 KYNU LAD1 LAMA2 LAMP3 LEF1 LGALS4 LMO2 LPCAT1 LRRC15 LY96 LYPD3 LYZ
MAOA MAOB MAP3K4 MAP3K5 MAP7 MBP MEAF6 MFAP2 MKNK1 MMP9 MOCOS MOXD1 MRPS16 MSX1 MTCL1 MTUS1 MYO6 NAP1L4 NCAM1 NDRG1 NELL2 NES NFATC3 NLGN4X NPTX2
NRN1 NUPR1 NVL OXCT1 PBX3 PCOLCE PCSK6 PDGFRA PDK3 PDLIM2 PDZD2 PGAM1 PI3 PLA2G2A PLAU PLBD1 PLEKHB1 PLTP PODXL POLR2I PPA1 PPP2R1B PRKCA PSMD2 PTK6
PTN PTS QSOX1 RAB25 RBM34 RBP1 RETREG1 REXO2 RGCC RHCG RNASE1 RNASET2 RUNX1 RUSC1 S100A2 S100A8 SEC24C SEL1L3 SELENOP SERINC5 SERPINA3 SERPINA5 SERPINB3 SERPINB4 SERPINB5
SERPINF1 SFRP4 SHMT2 SHOX2 SHROOM2 SLC2A1 SLC2A10 SLC35D2 SLC39A14 SLC39A8 SLC6A8 SLC7A8 SOD2 SPINK1 SPINK5 SPON2 SPRR1B SPRR2B SPRR3 STAR STEAP1 SUSD6 TAF10 TBC1D30 TBCB
TCF4 TDO2 THBS2 TMEM176B TMEM204 TMEM45A TMPRSS2 TMSB15A TNFAIP3 TOMM34 TRIB2 TRIM14 TSPAN8 USP6NL VAMP8 VCAM1 VCL VCP VSIG4 WDTC1 ZC3HAV1 ZIC1 ZW10

Gene list: Metaraminol
